Gene set: Transcriptional Quiescent Muscle Vivo GSE97399 1
Species: Mus musculus
Database: Enrichr library RNAseq Automatic GEO Signatures Mouse
Study: GSE97399
Set type: genes differentially expressed between conditions of a GEO RNA-seq study

Up-regulated or higher (250):
0610030E20Rik, 2610524H06Rik, 2810459M11Rik, 4930444P10Rik, 4930447A16Rik, 5730409E04Rik, 5730480H06Rik, A430033K04Rik, Acsm2, Adgrl3, Adora1, Akap9, Amer1, Amn1, Atp23, Atp2b4, Atp5if1, Atp5me, Aurkb, AW822252, B230307C23Rik, BC003965, Bcl7a, Birc5, Bmyc,
Bspry, Capn6, Caps2, Casz1, Cbx3, Ccdc141, Ccdc34, Ccna2, Cd3d, Cdk1, Cdkn1b, Cdkn1c, Cdkn3, Cenpc1, Chd8, Chpt1, Chrna4, Cirsr, Cnga1, Col7a1, Cops7b, Cops9, Cplx2, Dennd1b, Dlx6,
Dnal1, Dock10, Dok7, Dynlt1c, E2f2, Ehmt2, Eif2a, Enah, Epha5, Exoc8, Exosc6, Fam229b, Ferry3, Fkbp2, Fn3krp, Fndc5, Foxo4, Fundc2b, G0s2, Gab3, Gm12895, Gm12896, GM15662, Gm19203, Gm42669,
GM42742, Gm4353, Gm4631, Gm4962, Gm8355, Gpr156, Grip2, H1f4, H1f5, H2ac8, Hdac11, Hdhd3, Hes6, HIST1H2AP, Homer2, Hoxc8, Hoxc9, Hp, Dap, Iffo1, Igsf11, Inava, Inka2, Jchain, Kcna2,
Klk14, Klkb1, Krt19, Lage3, Lamtor4, Lars2, Lgals1, Lig1, Lpar4, Sap25, Lrrc75b, Lsm6, Lsm7, Luc7l3, Marf1, Med29, Mmel1, Mrpl58, Mrps12, Mrps18c, Mrps34, mt-Nd1, mt-Nd2, mt-Nd3, mt-Nd4,
mt-Nd4l, mt-Nd5, mt-Nd6, Mtrnr2l7, Mtx3, Mxd3, Mxd4, Mybl2, Mylk4, Myog, Nagk, Neurl4, Npffr1, Nrk, Nt5c, Ntm, Ntrk3, Nudt16, Nudt16l1, Nusap1, Ovgp1, Pcp4, Pde6a, Per3, Pgap4,
Pgp, Phf14, Pign, Pik3c2b, Pitx3, Plch2, Plekhj1, Plin3, Pnma8b, Polr2e, Polr2i, Ppfia4, Ppp1r9a, Prlr, Prr11, Prr12, Prr5, Psat1, Psmg3, Ptcd2, Rab11fip2, Rabgap1, Rapgefl1, Rgs8, Rhox8,
Rilpl2, Rmp24, Rnaseh2b, RP23-402O17.1, RP24-502D8.3, Rpl29, Rps2-ps10, Rreb1, Rtl3, Samtor, Sass6, Sec61b, Sesn3, Sgo2a, Shank1, Shprh, Skp2, Slc35h1, Slco4c1, Slf2, Slfn9, Slx1b, Smarcb1, Smim5, Smug1,
Sorbs2, Sox8, Spc24, Srek1ip1, Ssna1, Svbp, Sympk, Tbc1d13, Tchp, Tfap4, Thap3, Tia1, Timm10b, Timm13, Tmcc1, Tmem101, Tmppe, Tnnt2, Top2a, Traf3ip3, Traip, Trp53inp1, Trub2, Ulk3, Utp25,
Uty, Vma12, Washc1, Wdr81, Xkrx, Xndc1, Zbtb26, Zbtb45, Zfp101, Zfp113, Zfp13, Zfp30, Zfp329, Zfp395, Zfp532, Zfp637, Zfp688, Zfp780b, Zfp82, Zfp950, Zfp964, Zfp974, Zfyve21, Zic1, Zmat3

Down-regulated or lower (250):
Aars1, Ackr3, Actg1, Adamts4, Adamts1, Adarb1, Ankrd28, Anxa1, Arf6, Por, Arid5a, Arid5b, Arih1, Arl13b, Arl4d, Asb5, Atf3, Atf4, Atp2a2, Bag3, Bambi, Bcl10, Bcl3, Bdkrb1, Bhlhe40,
Birc3, Btg1, Btg2, Btg3, Ccn1, Ccn2, Ccnl1, Ccnyl1, Cdkn1a, Cebpb, Cebpd, Clcf1, Clic4, Cltb, Coq10b, Coq8b, Csf1, Csnk1d, Csrnp1, Cxcl1, Cyth2, Ddx3x, Dnaja1, Dnajb1, Dnajb4,
Dnajb9, Dusp1, Dusp10, Dusp5, Egr1, Egr2, Ehd1, Eif1a, Ell2, Emp1, Erfe, Errfi1, Ets1, Ets2, F2r, Fbxo30, Fgl2, Flnc, Fos, Fosb, Fosl1, Fosl2, Frmd6, Furin, Gadd45a,
Gadd45b, Gadd45g, Gbp2, Gcc1, Gclm, Gem, Gfpt2, Gm10382, Gm13889, Gna13, Gprc5a, H3f3b, Has1, Hbegf, Hipk3, Hk2, Hmga1, Homer1, Hsp90aa1, Hspa1a, Hspa1b, Hspa2, Hspa5, Hspa8, Hspb1,
Hsph1, Icam1, Id1, Idi1, Ier2, Ier3, Ier5, Ifrd1, Il4ra, Il6st, Irf1, Irgm1, Irs2, Itga5, Itpkc, Jcad, Jmjd1c, Jun, Junb, Jund, Klf4, Klf6, Klf9, Litaf, Lmcd1,
Lmna, Ltbp4, Maff, Mafk, Map2k3, Map7d1, Mat2a, Mcl1, Mex3c, Msn, Mt1, Mt2, Mvp, Myd88, Ndel1, Ndrg1, Nedd9, Nfat5, Nfatc1, Nfatc2, Nfkb1, Nfkb2, Nfkbia, Nfkbiz, Myc, Arc,
Nop58, Nr4a1, Nup62, Odc1, Id3, Osgin1, Osmr, Pakap, Pde4b, Peli1, Pgm1, Plaur, Plekho2, Plk2, Plk3, Pnp, Pnrc1, Ppp1r15a, Ppp1r15b, Ppp1r2, Ppp2ca, Prkab2, Pros1, Ptbp1, Ptp4a1,
Pvr, Pxdc1, Rab18, Rab6a, Rap1b, Rcan1, Rela, Relb, Rhoj, Ripk1, Rnd3, Rnf122, Zfp36, Rnf19b, Rrad, Runx1, Rybp, Samd4b, Sbno2, Scn5a, Sdc4, Sertad1, Sgk1, Sgms2, Siah2,
Sik1, Skil, Slc2a1, Slc38a2, Slc39a14, Slc3a2, Slc41a1, Slc43a3, Smad1, Smim3, Socs3, Sox9, Sphk1, Spsb1, Sqstm1, Srxn1, Stat3, Stk40, Stx11, Tagln2, Tcim, Tcp11l2, Tgif1, Thbs1, Tiparp,
Tmbim1, Tmem51, Tnfaip3, Tnfaip6, Tnfrsf12a, Tnfrsf1a, Tpm3, Trib1, Tsc22d2, Tuba1c, Tubb6, Txnrd1, Uap1, Ubc, Ube2d3, Ube2h, Uck2, Ugcg, Ywhaz, Zc3h12a, Zdhhc5, Zfand5, Zfp655, Zswim4
